diphenhydramine-1708
Homo sapiens, Harmonizome dataset CMAP Signatures of Differentially Expressed Genes for Small Molecules

Set type: small molecule perturbation
Association: gene-small molecule associations by differential expression of gene following small molecule perturbation
Measurement: gene expression by microarray

Increased expression (100):
- KLHL24 (kelch like family member 24)
- GCNT1 (glucosaminyl (N-acetyl) transferase 1)
- EIF2AK1 (eukaryotic translation initiation factor 2 alpha kinase 1)
- OPA3 (outer mitochondrial membrane lipid metabolism regulator OPA3)
- PVT1 (Pvt1 oncogene)
- CAV1 (caveolin 1)
- ZNF350 (zinc finger protein 350)
- SAYSD1 (SAYSVFN motif domain containing 1)
- TADA2A (transcriptional adaptor 2A)
- BBS9 (Bardet-Biedl syndrome 9)
- SLC27A6 (solute carrier family 27 member 6)
- TBX5 (T-box transcription factor 5)
- VEZT (vezatin, adherens junctions transmembrane protein)
- DCAKD (dephospho-CoA kinase domain containing)
- MAFF (MAF bZIP transcription factor F)
- TUSC3 (tumor suppressor candidate 3)
- PTCH1 (patched 1)
- CCDC28A (coiled-coil domain containing 28A)
- VPS50 (VPS50 subunit of EARP/GARPII complex)
- PPP2R5C (protein phosphatase 2 regulatory subunit B'gamma)
- ALDH3B1 (aldehyde dehydrogenase 3 family member B1)
- FBXO31 (F-box protein 31)
- LMNB1 (lamin B1)
- ARSB (arylsulfatase B)
- C19orf73 (chromosome 19 open reading frame 73)
- EPM2A (EPM2A glucan phosphatase, laforin)
- RASAL2 (RAS protein activator like 2)
- GSTCD (glutathione S-transferase C-terminal domain containing)
- STX7 (syntaxin 7)
- ADRA1D (adrenoceptor alpha 1D)
- COPZ2 (coat protein complex I subunit zeta 2)
- GPR19 (G protein-coupled receptor 19)
- BTF3P12 (basic transcription factor 3 pseudogene 12)
- LINC00339 (long independently transcribed non-coding RNA 339)
- CBX8 (chromobox 8)
- MBNL2 (muscleblind like splicing regulator 2)
- CDK19 (cyclin dependent kinase 19)
- CYP26A1 (cytochrome P450 family 26 subfamily A member 1)
- CLN5 (CLN5 lysosomal BMP synthase)
- STK16 (serine/threonine kinase 16)
- RPS6KA5 (ribosomal protein S6 kinase A5)
- ESR1 (estrogen receptor 1)
- ALDH7A1 (aldehyde dehydrogenase 7 family member A1)
- FSCN1 (fascin actin-bundling protein 1)
- PLA2G6 (phospholipase A2 group VI)
- CCNG2 (cyclin G2)
- ZNF134 (zinc finger protein 134)
- TPM1 (tropomyosin 1)
- MYCL (MYCL proto-oncogene, bHLH transcription factor)
- DVL3 (dishevelled segment polarity protein 3)
- APP (amyloid beta precursor protein)
- TXNIP (thioredoxin interacting protein)
- RAB27B (RAB27B, member RAS oncogene family)
- H2AC16 (H2A clustered histone 16)
- PPIA (peptidylprolyl isomerase A)
- CTBS (chitobiase)
- VEGFC (vascular endothelial growth factor C)
- ARNT (aryl hydrocarbon receptor nuclear translocator)
- B4GALT6 (beta-1,4-galactosyltransferase 6)
- ADPRM (ADP-ribose/CDP-alcohol diphosphatase, manganese dependent)
- GPR137 (G protein-coupled receptor 137)
- IRS2 (insulin receptor substrate 2)
- ZNF37BP (zinc finger protein 37B, pseudogene)
- LYPD1 (LY6/PLAUR domain containing 1)
- NR1D2 (nuclear receptor subfamily 1 group D member 2)
- ETFDH (electron transfer flavoprotein dehydrogenase)
- CA4 (carbonic anhydrase 4)
- ZFYVE26 (zinc finger FYVE-type containing 26)
- TTLL1 (TTL family tubulin polyglutamylase complex subunit L1)
- DYNC2H1 (dynein cytoplasmic 2 heavy chain 1)
- TM2D1 (TM2 domain containing 1)
- ERAP1 (endoplasmic reticulum aminopeptidase 1)
- PBXIP1 (PBX homeobox interacting protein 1)
- GNA14 (G protein subunit alpha 14)
- REPS2 (RALBP1 associated Eps domain containing 2)
- LINC03124 (long independently transcribed non-coding RNA 3124)
- METTL16 (methyltransferase 16, RNA N6-adenosine)
- TES (testin LIM domain protein)
- ZFYVE9 (zinc finger FYVE-type containing 9)
- NF1 (neurofibromin 1)
- APOLD1 (apolipoprotein L domain containing 1)
- MYO1F (myosin IF)
- ZNF227 (zinc finger protein 227)
- BMP4 (bone morphogenetic protein 4)
- SNW1 (SNW domain containing 1)
- TANC2 (tetratricopeptide repeat, ankyrin repeat and coiled-coil containing 2)
- CBX7 (chromobox 7)
- STAG3L4 (STAG3 cohesin complex component like 4 (pseudogene))
- SMIM14 (small integral membrane protein 14)
- SLC6A6 (solute carrier family 6 member 6)
- GLP1R (glucagon like peptide 1 receptor)
- FKBP10 (FKBP prolyl isomerase 10)
- GPRASP1 (G protein-coupled receptor associated sorting protein 1)
- SLC22A17 (solute carrier family 22 member 17)
- COQ8A (coenzyme Q8A)
- SP100 (SP100 nuclear body protein)
- F11R (F11 receptor)
- CAVIN1 (caveolae associated protein 1)
- SGSM3 (small G protein signaling modulator 3)
- PRMT2 (protein arginine methyltransferase 2)

Decreased expression (98):
- ABHD17B (abhydrolase domain containing 17B, depalmitoylase)
- ABHD18 (abhydrolase domain containing 18)
- ACADS (acyl-CoA dehydrogenase short chain)
- AHDC1 (AT-hook DNA binding motif containing 1)
- ANXA2P3 (annexin A2 pseudogene 3)
- ASB9 (ankyrin repeat and SOCS box containing 9)
- ASH1L (ASH1 like histone lysine methyltransferase)
- ASPHD1 (aspartate beta-hydroxylase domain containing 1)
- BBS7 (Bardet-Biedl syndrome 7)
- BRPF1 (bromodomain and PHD finger containing 1)
- CALCOCO1 (calcium binding and coiled-coil domain 1)
- CASZ1 (castor zinc finger 1)
- CCDC86 (coiled-coil domain containing 86)
- CDK20 (cyclin dependent kinase 20)
- CENPT (centromere protein T)
- CHAC1 (ChaC glutathione specific gamma-glutamylcyclotransferase 1)
- CHST8 (carbohydrate sulfotransferase 8)
- CIDEB (cell death inducing DFFA like effector b)
- CNR2 (cannabinoid receptor 2)
- CORO1A (coronin 1A)
- CPPED1 (calcineurin like phosphoesterase domain containing 1)
- CPTP (ceramide-1-phosphate transfer protein)
- CTAGE9 (CTAGE family member 9)
- DBF4B (DBF4B-CDC7 kinase regulatory subunit)
- DCUN1D2 (defective in cullin neddylation 1 domain containing 2)
- DFFB (DNA fragmentation factor subunit beta)
- DGCR11 (DiGeorge syndrome critical region gene 11)
- DHX35 (DEAH-box helicase 35)
- EFHD2 (EF-hand domain family member D2)
- EMSY (EMSY transcriptional repressor, BRCA2 interacting)
- ETS2 (ETS proto-oncogene 2, transcription factor)
- FCHSD2 (FCH and double SH3 domains 2)
- FER (FER tyrosine kinase)
- FLRT3 (fibronectin leucine rich transmembrane protein 3)
- FSTL3 (follistatin like 3)
- GBP2 (guanylate binding protein 2)
- GDAP1 (ganglioside induced differentiation associated protein 1)
- GINS4 (GINS complex subunit 4)
- GIT1 (GIT ArfGAP 1)
- GNAZ (G protein subunit alpha z)
- GNB1L (G protein subunit beta 1 like)
- GUSBP3 (GUSB pseudogene 3)
- HIRA (histone cell cycle regulator)
- HMOX1 (heme oxygenase 1)
- IDI2-AS1 (IDI2 antisense RNA 1)
- IFRD1 (interferon related developmental regulator 1)
- IL4R (interleukin 4 receptor)
- ITGA5 (integrin subunit alpha 5)
- JADE1 (jade family PHD finger 1)
- KANSL1L (KAT8 regulatory NSL complex subunit 1 like)
- KCNMB3 (potassium calcium-activated channel subfamily M regulatory beta subunit 3)
- KLC2 (kinesin light chain 2)
- KLK5 (kallikrein related peptidase 5)
- MGC12488
- MICAL1 (microtubule associated monooxygenase, calponin and LIM domain containing 1)
- MIR22HG (MIR22 host gene)
- MITF (melanocyte inducing transcription factor)
- MRM1 (mitochondrial rRNA methyltransferase 1)
- MRPL52 (mitochondrial ribosomal protein L52)
- MTERF4 (mitochondrial transcription termination factor 4)
- MYL5 (myosin light chain 5)
- NOP2 (NOP2 nucleolar protein)
- NPIPB15 (nuclear pore complex interacting protein family member B15)
- PARG (poly(ADP-ribose) glycohydrolase)
- PCDHA6 (protocadherin alpha 6)
- PELI1 (pellino E3 ubiquitin protein ligase 1)
- PLA2G3 (phospholipase A2 group III)
- PMEL (premelanosome protein)
- POLH (DNA polymerase eta)
- PROS1 (protein S)
- PRSS16 (serine protease 16)
- PSKH1 (protein serine kinase H1)
- QTRT1 (queuine tRNA-ribosyltransferase catalytic subunit 1)
- RALGPS2 (Ral GEF with PH domain and SH3 binding motif 2)
- RASAL1 (RAS protein activator like 1)
- RGS19 (regulator of G protein signaling 19)
- RNPEPL1 (arginyl aminopeptidase like 1)
- SECTM1 (secreted and transmembrane 1)
- SPATA2L (spermatogenesis associated 2 like)
- SPINK4 (serine peptidase inhibitor Kazal type 4)
- STIMATE (STIM activating enhancer)
- TDRD1 (tudor domain containing 1)
- TIMM50 (translocase of inner mitochondrial membrane 50)
- TMEM51 (transmembrane protein 51)
- TNKS2 (tankyrase 2)
- TRMU (tRNA mitochondrial 2-thiouridylase)
- TUBA3C (tubulin alpha 3c)
- UBE2NL (ubiquitin conjugating enzyme E2 N like (gene/pseudogene))
- UNC119 (unc-119 lipid binding chaperone)
- VAV1 (vav guanine nucleotide exchange factor 1)
- WDR7 (WD repeat domain 7)
- WDR76 (WD repeat domain 76)
- XAB2 (XPA binding protein 2)
- YJU2B (YJU2 splicing factor homolog B)
- ZBTB22 (zinc finger and BTB domain containing 22)
- ZNF442 (zinc finger protein 442)
- ZNF573 (zinc finger protein 573)
- ZNF721 (zinc finger protein 721)
